LJP006 HCC515 24H-WZ-4-145-0.37
Homo sapiens, Enrichr library LINCS L1000 Chem Pert

Set type: genes differentially expressed after treatment with a drug or compound
Resource: https://clue.io/

Up-regulated or higher (56):
ANXA4, AQP3, BEX4, CD55, CD9, CD99, CETN2, CFD, CHI3L1, CYP1B1, DAB2, DEFB1, DNM1, DPP4, FGG, GLUL, GNA15, GRN, GSTT1, HCLS1, HLA-DQA1, HLA-DQB1, HSPA1A, KRT7, LEPROT,
LGALS3, MAPK1IP1L, MINDY1, MSMB, MUC1, MYL9, NEAT1, NME4, OBSL1, PBXIP1, PDCD4, PDZD2, PON2, POSTN, PRKCI, QPRT, REXO2, RGCC, RPS4Y1, RUNX1, S100A8, SEC62, SERINC3, SH3YL1, SLC26A2,
SLC6A14, TACSTD2, TF, TP53I3, TPD52L1, TPP1

Down-regulated or lower (40):
GZMA, JUN, KIF18B, USP6NL, MAP1B, GBP1, GZMH, ALDH1A3, UGT2B17, PHLDA2, FOSL1, CLEC2B, MCTP1, GZMK, CD200, CST7, CD8A, RPA3, PMP22, STK10, H2AX, SAP30, NKG7, KIF5C, TLR4,
IGFBP3, COL6A2, PGAM1, KLRK1, CD24, SLC16A1, DUSP2, PTGER4, CCNF, PFKP, TSPAN4, CCNA2, CLGN, GPER1, ATP8A1
